p53
Mus musculus, PROGENy, top 500 responsive genes

Method: consensus signature learned from many pathway perturbation experiments; genes are ordered by significance

Genes that rise when the pathway is active (274):
- Gls2: weight 6.45
- Mdm2: weight 8.19
- Fas: weight 12.03
- Sesn1: weight 12.53
- Pidd1: weight 5.96
- Abca12: weight 9.60
- Dnai3 (dynein axonemal intermediate chain 3): weight 13.10
- Cdkn1a: weight 15.96
- Spata18: weight 7.85
- Ces2e: weight 7.28
- Ces2c: weight 7.28
- Cdip1: weight 5.05
- Retsat: weight 7.14
- Prkab1: weight 4.52
- Klhdc7a: weight 4.57
- Gpr87: weight 10.84
- Polh: weight 5.18
- Xpc: weight 6.59
- Ppm1d: weight 6.25
- Padi4: weight 4.11
- Nectin4: weight 9.31
- Phlda3: weight 6.79
- Ddb2: weight 8.19
- Rrm2b: weight 10.63
- Eda2r (ectodysplasin A2 receptor): weight 3.18
- Tnfrsf10b: weight 6.01
- Clca2 (chloride channel accessory 2): weight 10.52
- Tmem63b: weight 4.81
- Scn3b: weight 4.86
- Draxin (dorsal inhibitory axon guidance protein): weight 6.01
- Serpinb5: weight 4.80
- Fam13c: weight 4.31
- Dgka (diacylglycerol kinase, alpha): weight 5.38
- Tigar: weight 10.15
- Acer2: weight 11.60
- Trp53inp1: weight 8.66
- Stx6: weight 3.47
- Bloc1s2: weight 7.41
- Cmbl: weight 5.05
- Cltrn (collectrin, amino acid transport regulator): weight 6.83
- Grin2c: weight 1.84
- Cyfip2: weight 7.06
- Triap1: weight 6.42
- Iscu: weight 5.51
- Ccdc90b: weight 3.39
- Nadsyn1: weight 3.84
- Zscan4c: weight 3.18
- Zscan4d: weight 3.18
- Zscan4f: weight 3.18
- Inpp1: weight 7.49
- Pgap1: weight 5.57
- Stfa3 (stefin A3): weight 9.01
- Csta1: weight 9.01
- Stfa1: weight 9.01
- Stfa2: weight 9.01
- Dqx1: weight 4.39
- Pgf (placental growth factor): weight 4.45
- Grhl3: weight 8.21
- Fbxo22: weight 3.69
- Kank3: weight 2.91
- Rinl: weight 4.51
- Ak1: weight 4.35
- Gdf15: weight 9.77
- Efnb1: weight 2.87
- Akr1b8: weight 10.32
- Cel: weight 4.05
- Pltp: weight 6.89
- Slc44a5: weight 5.04
- Ei24: weight 4.09
- Csmd3: weight 4.81
- Rtl5 (retrotransposon Gag like 5): weight 4.59
- Pde6c: weight 3.01
- Trem2 (triggering receptor expressed on myeloid cells 2): weight 4.10
- Gdf9: weight 3.36
- Nhlh2: weight 2.20
- Slc25a45: weight 4.92
- Tmem68: weight 5.10
- Cygb (cytoglobin): weight 3.20
- Btg2: weight 10.23
- Apaf1: weight 3.56
- Nopchap1 (NOP protein chaperone 1): weight 6.13
- Mr1: weight 5.32
- Btbd10: weight 4.62
- Nlrx1: weight 3.28
- Inpp5d: weight 3.12
- Tcerg1l: weight 2.37
- Snx32: weight 2.29
- Blcap: weight 4.63
- Trim3: weight 1.57
- Gm527: weight 5.42
- Hepacam: weight 4.42
- Rasal1: weight 1.90
- Atp6ap2: weight 2.46
- Zfp385a: weight 3.71
- Hoxc13: weight 3.10
- Gadd45a: weight 10.54
- Ralgds: weight 4.85
- Padi3 (peptidyl arginine deiminase, type III): weight 4.18
- Nsg1: weight 4.38
- Sulf2: weight 8.88
- Cep85l: weight 3.58
- Ppm1j: weight 2.93
- Zfpm1: weight 1.83
- Dusp14: weight 5.14
- Tab3: weight 3.44
- Hes2: weight 1.64
- Tspan11: weight 4.67
- Plcl2: weight 2.64
- Hcar2: weight 12.30
- Pard6g: weight 2.39
- Sugct: weight 4.68
- Vwce: weight 3.54
- Dnajc18: weight 4.08
- Slc30a1: weight 4.39
- Flywch1: weight 2.13
- Hhat (hedgehog acyltransferase): weight 4.05
- Bax: weight 4.34
- Dsc3: weight 5.01
- Chrna3: weight 1.66
- Gm11992: weight 3.30
- Agbl5: weight 2.74
- Cep170b: weight 3.16
- Gngt2 (guanine nucleotide binding protein (G protein), gamma transducing activity polypeptide 2): weight 2.55
- Mlf2: weight 3.29
- Lrp10: weight 4.33
- Arvcf: weight 1.79
- Reep2 (receptor accessory protein 2): weight 2.15
- Bbs7: weight 3.25
- Cdh10: weight 5.80
- Alox5: weight 2.74
- Cers5: weight 2.00
- Coq8a: weight 4.11
- Lacc1: weight 8.39
- Klhl30: weight 4.24
- Abhd4: weight 4.76
- Slc12a4 (solute carrier family 12, member 4): weight 1.81
- Phyh: weight 4.56
- Scn2a (sodium channel, voltage-gated, type II, alpha): weight 3.71
- Acta2: weight 3.97
- Bbs4: weight 3.27
- Traf4: weight 3.10
- Csnk1g1: weight 2.16
- Gsta1: weight 8.15
- Gsta2: weight 8.15
- Lyrm9: weight 2.96
- Trp53: weight 4.91
- Anxa4: weight 6.27
- Rai2: weight 2.57
- Egflam (EGF-like, fibronectin type III and laminin G domains): weight 2.72
- Stxbp3: weight 2.82
- Aplp1: weight 3.13
- Cxcr2: weight 3.52
- Cxcr1: weight 3.52
- Pak5: weight 1.27
- Cst3: weight 3.38
- Igdcc4: weight 5.01
- Taf3: weight 2.73
- Sesn2: weight 8.09
- Plcd1: weight 3.14
- Mims2: weight 6.68
- Frmd8: weight 2.12
- Rgma: weight 1.84
- Amz2: weight 3.66
- Dusp11: weight 2.93
- Ccs: weight 2.55
- Gltp: weight 3.47
- Mrpl39: weight 2.93
- Eml2: weight 1.52
- Ptpru: weight 2.40
- Porcn: weight 2.75
- Tnfrsf14 (tumor necrosis factor receptor superfamily, member 14 (herpesvirus entry mediator)): weight 3.84
- F5: weight 2.40
- Mast4 (microtubule associated serine/threonine kinase family member 4): weight 3.12
- Hs3st6: weight 1.97
- Zbbx: weight 1.67
- Slc35d1: weight 3.49
- Kel: weight 1.46
- Ces3b: weight 1.42
- Ces3a: weight 1.42
- Abca1: weight 3.55
- Spata25: weight 2.67
- Eps8l2: weight 2.62
- Micall1 (microtubule associated monooxygenase, calponin and LIM domain containing -like 1): weight 3.64
- Rbm38: weight 3.27
- Brms1l: weight 3.41
- Scn4b: weight 3.45
- Sgk2: weight 1.38
- Dhrs7: weight 2.08
- Rabggta: weight 2.29
- Hap1: weight 1.25
- Lrp2bp: weight 1.78
- Prom2 (prominin 2): weight 1.57
- Rhag: weight 1.01
- Fitm2: weight 2.73
- Susd6: weight 6.56
- Natd1: weight 4.26
- Cryab: weight 6.23
- Mael: weight 2.59
- Gast: weight 1.62
- Kif17: weight 1.59
- Nlrp5: weight 1.92
- Ceacam2 (CEA cell adhesion molecule 2): weight 4.04
- Tafa2: weight 3.98
- Lcat: weight 1.89
- Ccng1 (cyclin G1): weight 4.34
- Lpin3 (lipin 3): weight 2.11
- Slc35e3: weight 1.44
- Tep1: weight 2.40
- Cln8: weight 2.19
- Ntpcr: weight 3.28
- Rfng (RFNG O-fucosylpeptide 3-beta-N-acetylglucosaminyltransferase): weight 2.47
- Mrpl49: weight 2.86
- Galr2: weight 2.63
- Gm2a: weight 2.96
- Aen: weight 4.79
- Gask1b: weight 6.17
- Ift20: weight 3.31
- Aadac: weight 2.23
- Abcg4: weight 1.22
- Sertad1: weight 5.93
- Fuca1: weight 3.02
- Smtnl2: weight 1.69
- Sema3g: weight 2.99
- Wrap73: weight 1.91
- Myom1: weight 1.40
- Zfp423: weight 2.34
- Slc60a1: weight 1.50
- Lonp2: weight 5.19
- Ntn1: weight 1.42
- Vps37d: weight 2.31
- Lypla2: weight 1.85
- Prpsap2: weight 2.19
- Ppp1r14c: weight 4.28
- Trim26: weight 2.88
- Hsdl2: weight 2.21
- Prkx: weight 3.67
- Snx2: weight 2.17
- Terf2ip: weight 2.17
- Wnt9a (WNT family member 9A): weight 1.93
- Syk: weight 1.90
- Cdo1: weight 1.93
- Cyp4f14: weight 2.25
- Exoc7: weight 1.43
- Sirt2 (sirtuin 2): weight 1.91
- Gpx1: weight 3.23
- Apom: weight 1.73
- Perp: weight 2.68
- Inka2: weight 5.05
- Zfp654: weight 3.49
- Sfn: weight 4.00
- Chchd7: weight 2.60
- Zfp92: weight 1.86
- Dctn5: weight 1.63
- Tmem184c (transmembrane protein 184C): weight 2.27
- Ache: weight 1.33
- Mak: weight 1.57
- Zfp667: weight 2.45
- Bak1: weight 3.05
- Myo6: weight 2.73
- Mospd1 (motile sperm domain containing 1): weight 3.28
- Crtac1: weight 1.22
- Pstpip2 (proline-serine-threonine phosphatase-interacting protein 2): weight 4.56
- Sat1: weight 8.11
- Ero1b (endoplasmic reticulum oxidoreductase 1 beta): weight 3.84
- Sfxn5 (sideroflexin 5): weight 1.26
- Atosa: weight 5.29
- Catsperd: weight 1.43
- Irgq: weight 1.65
- Col17a1: weight 2.56
- Ccdc148: weight 1.62
- Tspyl2: weight 2.09
- Lrpap1: weight 1.88
- Trp53i11: weight 1.46
- Crot: weight 2.63

Genes that fall when the pathway is active (226):
- Stag1: weight -3.87
- Nrf1: weight -2.35
- Arhgap11a: weight -7.98
- Ccdc150: weight -3.17
- Cdkal1: weight -2.15
- Ska3: weight -7.64
- Cep128: weight -4.16
- Cwf19l1: weight -2.52
- G2e3: weight -5.62
- Clspn: weight -4.43
- Ticrr: weight -5.08
- Mtfr2: weight -5.54
- Incenp: weight -2.94
- Plk1: weight -7.00
- Wdr76 (WD repeat domain 76): weight -6.17
- Ing5: weight -1.79
- Sgo1: weight -4.88
- Zdhhc6: weight -2.86
- Cenpi: weight -4.52
- Trim59: weight -5.86
- Kif18a: weight -6.16
- Gpsm2: weight -4.60
- Mis18bp1: weight -4.06
- Zdhhc15: weight -1.93
- Msh6: weight -3.56
- Elp4: weight -3.03
- Mtbp: weight -3.38
- Smc4: weight -4.92
- Pex14: weight -1.45
- Nsd2: weight -3.27
- Diaph3: weight -3.65
- Rnf216: weight -1.46
- Gen1: weight -4.07
- Spin1: weight -2.79
- Smc3: weight -3.39
- Fancd2: weight -4.07
- Gpx8: weight -5.55
- Klhl23: weight -4.66
- Kpnb1 (karyopherin subunit beta 1): weight -2.94
- Prim2: weight -3.10
- Kif22: weight -4.07
- Ccdc14: weight -2.18
- Ube2d2a: weight -1.73
- Cip2a: weight -6.04
- Tmpo: weight -5.03
- Brca1: weight -4.92
- Slf1: weight -4.33
- Ccnf: weight -4.17
- Usp28: weight -2.87
- Pkp4: weight -2.69
- Sclt1: weight -3.47
- Pds5b (PDS5 cohesin associated factor B): weight -1.90
- Tbl1xr1: weight -2.89
- Mphosph9: weight -3.47
- Nin: weight -1.82
- Mki67: weight -5.68
- Cenpa: weight -4.57
- Tdrd3: weight -2.28
- Lzic (leucine zipper and CTNNBIP1 domain containing): weight -2.58
- Mcph1: weight -1.61
- Bard1: weight -4.28
- Smarcc1: weight -2.44
- Bora: weight -4.80
- Aurka: weight -5.30
- Kifc1: weight -4.76
- Casp2: weight -2.25
- Bud13: weight -2.85
- Tchp: weight -2.98
- Cdc25c: weight -3.36
- Tpx2: weight -6.89
- Anp32b: weight -2.90
- Rpgrip1l: weight -2.54
- Smchd1: weight -2.64
- Tnpo3 (transportin 3): weight -1.95
- Zmynd11: weight -1.99
- Caprin1: weight -1.76
- Plk4 (polo like kinase 4): weight -4.71
- Mcm8: weight -5.11
- Papola (poly (A) polymerase alpha): weight -1.96
- Ccdc77: weight -4.16
- Esco2: weight -5.08
- 4930503L19Rik (RIKEN cDNA 4930503L19 gene): weight -4.12
- Ctcf: weight -2.35
- Depdc1a: weight -6.30
- Anp32e: weight -4.21
- Parp2: weight -3.93
- Spats2: weight -2.15
- Sephs1 (selenophosphate synthetase 1): weight -2.92
- Prr11: weight -3.94
- Sass6: weight -4.85
- Cenpo: weight -3.16
- Brip1: weight -5.21
- Fut8: weight -3.55
- Faf1: weight -2.15
- Wdhd1: weight -5.25
- Fign (fidgetin): weight -3.82
- Cdca3: weight -5.76
- Ncaph (non-SMC condensin I complex, subunit H): weight -6.09
- Rad21: weight -3.11
- Ccna2: weight -6.38
- Napepld: weight -3.42
- Mis18a: weight -4.04
- Ice2 (interactor of little elongation complex ELL subunit 2): weight -2.37
- Cdc25b: weight -4.02
- Cdc27: weight -2.48
- Kif11: weight -6.35
- Cpap: weight -2.95
- Slc25a40: weight -2.82
- Arl6ip6: weight -3.03
- Melk: weight -6.39
- Kif4: weight -5.60
- Gstcd (glutathione S-transferase, C-terminal domain containing): weight -1.89
- Chek2: weight -3.57
- Ssx2ip: weight -2.89
- Gemin2: weight -3.26
- Sae1: weight -2.55
- Chaf1a: weight -3.51
- Ccnb1 (cyclin B1): weight -6.46
- Mtnd4: weight -83.91
- Gtf2ird1: weight -3.20
- Neil3: weight -5.26
- Cep85 (centrosomal protein 85): weight -2.25
- Sgo2: weight -5.91
- Kif14 (kinesin family member 14): weight -6.27
- Pip4k2a: weight -2.29
- Dcaf1: weight -1.79
- Patz1: weight -1.64
- Rngtt: weight -1.92
- Fancm: weight -2.94
- Hnrnpa0 (heterogeneous nuclear ribonucleoprotein A0): weight -2.53
- Fancf (Fanconi anemia, complementation group F): weight -2.92
- Mns1: weight -4.28
- Kif2c: weight -5.33
- Ankrd27: weight -2.62
- Hnrnpu (heterogeneous nuclear ribonucleoprotein U): weight -1.98
- Nono: weight -2.16
- Rbl1: weight -3.37
- Larp4b: weight -1.59
- Atad5: weight -3.57
- Zfp639: weight -1.99
- Zfp609: weight -1.48
- Atp6v0a2: weight -1.72
- Polq: weight -3.47
- Ddx10: weight -2.78
- Fam161a: weight -2.61
- Chek1: weight -4.19
- Zmym4: weight -2.33
- Cfdp1: weight -1.63
- Tedc1: weight -2.27
- Ccdc138: weight -3.21
- Camk1d: weight -2.08
- Zkscan17: weight -1.45
- Dek: weight -3.89
- Rap1gds1: weight -2.01
- Asxl1: weight -1.80
- Cdca8: weight -4.88
- Psrc1: weight -4.88
- Timeless (timeless circadian clock 1): weight -2.69
- Sapcd2 (suppressor APC domain containing 2): weight -4.13
- Map3k20: weight -2.45
- Zbtb14: weight -1.99
- Nfic: weight -2.25
- Rad51 (RAD51 recombinase): weight -3.51
- Jade1 (jade family PHD finger 1): weight -3.56
- Thada: weight -1.48
- Orc2 (origin recognition complex, subunit 2): weight -2.33
- Fanca: weight -2.62
- Scmh1: weight -2.30
- Cdca2: weight -5.76
- Lrr1: weight -3.50
- Tfcp2: weight -1.84
- Slc19a1: weight -2.31
- Wbp11 (WW domain binding protein 11): weight -2.15
- Cwc27: weight -2.27
- Rabl3: weight -1.97
- Ccnb2: weight -3.68
- Hnrnpd: weight -2.01
- Chrac1: weight -2.36
- Ilf3: weight -2.47
- Suz12 (SUZ12 polycomb repressive complex 2 subunit): weight -2.00
- Foxred2: weight -2.04
- Yeats4: weight -3.46
- Sqle: weight -3.99
- Nuf2: weight -6.88
- Tbc1d1 (TBC1 domain family, member 1): weight -1.56
- Gtse1: weight -3.52
- Baz1b: weight -1.32
- Xpo7: weight -1.67
- Depdc1b: weight -5.77
- Nthl1: weight -2.74
- Nfatc2ip: weight -2.11
- Setd2 (SET domain containing 2): weight -1.78
- Nup85: weight -3.63
- Srsf1: weight -2.20
- Elp5: weight -2.01
- Nrm: weight -3.89
- Cep152: weight -2.40
- Knstrn: weight -5.52
- Shmt1: weight -1.62
- Ttk (Ttk protein kinase): weight -5.87
- Cap2: weight -2.58
- Mboat1: weight -4.03
- Cdk2: weight -2.88
- Firrm: weight -4.45
- Khdrbs1: weight -1.53
- Nudcd2: weight -2.18
- Gnb1l (guanine nucleotide binding protein (G protein), beta polypeptide 1-like): weight -1.34
- U2surp: weight -2.29
- Efcab11: weight -1.32
- Nudt21: weight -2.34
- Usp13: weight -2.79
- Fam76b: weight -2.11
- Nek2: weight -4.71
- Cdk8 (cyclin dependent kinase 8): weight -2.28
- Nup155: weight -3.69
- Ctdspl2 (CTD small phosphatase like 2): weight -3.39
- Ercc6l: weight -4.09
- Kat5: weight -1.76
- Cnot2: weight -1.14
- Suv39h1: weight -3.01
- Gjc1: weight -2.33
- Kctd20: weight -2.62
- Dbn1: weight -2.05
- H1f4: weight -2.81
- Top2a (topoisomerase (DNA) II alpha): weight -5.33
- Pak2 (p21 (RAC1) activated kinase 2): weight -1.50
